Organism: Homo sapiens
Source: Harmonizome dataset CM4AI KOLF21J CRISPRi Gene Perturbation Atlas
Set type: gene perturbation
Association: gene-gene perturbation associations by differential expression of gene A following perturbation of gene B
Measurement: gene expression by RNA-seq

Increased expression (220):
ARHGDIB IGFL3 SPAM1 TNFRSF6B UGT1A8 DIS3L SLC35G6 TMEM151A PDLIM1 SERPINE3 GLYAT SLC46A2 WDR87 CARD18 TAS2R5 NRN1 FOXL1 MYT1L XPNPEP2 ELF4 SLC6A18 SLC6A19 LURAP1L MYO7B AZGP1
IL5RA PSCA MEIKIN GNG13 CRYGB CRYGA CRYGS HLA-DRB5 DIO3 CPLX1 TMC2 LRRC10B GMFG TNFRSF9 CLEC19A ADTRP GJB3 LILRB5 FNDC7 TUBB8 GABRA6 TNFSF10 MYOM2 SLC39A5 SDK1
LOC107986837 NECTIN4 EIF2S3B HAO2 SPI1 DUSP8 PDC PROX2 OR1C1 RAB36 FCMR H1-6 MRNIP SPACA9 CIMAP2 SPEGNB IRF2-DT NOTCH2NLB C8orf90 TMA7B LY6L MUCL3 TMEM270 GARIN6 LEKR1
MS4A5 CALCA TLE6 LOC124909439 TMEM98 OAS2 ZNF436 LIPJ IZUMO4 IZUMO1 EFHB MRPL4 PTP4A1 SCRT2 DLK2 PXDC1 NPIPB8 PNPLA1 RBM44 CNTFR GSR MYOC TLR9 OVOL3 PRB1
C5AR2 FNDC8 CCNA1 GNA15 MRLN GAS2L2 VNN1 ZBED4 C11orf16 PALMD KRT3 PCDHGB1 ALOX5AP EOMES SLFN12L SMYD1 KCNC2 HP CXorf58 PCDHGB4 NIPAL4 QRFP CDH10 CRHBP SIGLEC15
HOPX KLK15 CATIP CRYBA1 ARL13A RIPPLY2 VWA7 PRSS37 INSM1 UBXN10 CLEC4G CLEC4M SNX31 APBB1IP CTSF MUCL1 LMOD2 FLRT3 OR2B11 ZNF835 ADRA1B MAFF GHRH NEUROD4 NEUROD1
CHRDL2 RP1 SPDEF PRSS22 BTBD16 C2orf78 BHLHA15 ABCA4 CFAP53 SLC10A6 HMX3 SGCA FGF8 PLA2G1B RERGL SYT3 PAGE2B LST1 PPEF2 FUT5 NPAS4 NAT16 DUOXA1 NUTM2B GPRC5D
IFITM10 SHBG MIS12 SPDYE2B SLC17A6 TEX29 GYS1 JMY KCNH4 C19orf85 TMC3 KCNJ3 PRR4 COMMD9 ITGA10 SMC4 CHERP RAP1GAP2 RUNX1 ZNF410 LINGO2 SSC5D PHLPP1 CDCA7L DENND11
CDKL5 CHST14 B3GNT7 EBPL PHYHIP NHSL2 FRG1 CD99L2 CCDC43 TMEM92 INO80C DDX49 ZNF200 PELI1 MAD2L1 RHOD PHKA1 MPHOSPH8 TPD52 C4orf36

Decreased expression (106):
- UFSP1 (UFM1 specific peptidase 1)
- HNRNPA3 (heterogeneous nuclear ribonucleoprotein A3)
- SFRP5 (secreted frizzled related protein 5)
- OSGIN2 (oxidative stress induced growth inhibitor family member 2)
- SLC25A44 (solute carrier family 25 member 44)
- HIBADH (3-hydroxyisobutyrate dehydrogenase)
- NRARP (NOTCH regulated ankyrin repeat protein)
- MYO1H (myosin IH)
- RGPD5 (RANBP2 like and GRIP domain containing 5)
- FZD8 (frizzled class receptor 8)
- DCAF12L1 (DDB1 and CUL4 associated factor 12 like 1)
- TGFBR3L (transforming growth factor beta receptor 3 like)
- LSM8 (LSM8 homolog, U6 small nuclear RNA associated)
- NTMT2 (N-terminal Xaa-Pro-Lys N-methyltransferase 2)
- NARS1 (asparaginyl-tRNA synthetase 1)
- LINGO3 (leucine rich repeat and Ig domain containing 3)
- PTPN3 (protein tyrosine phosphatase non-receptor type 3)
- HPCA (hippocalcin)
- HAP1 (huntingtin associated protein 1)
- PSMD11 (proteasome 26S subunit, non-ATPase 11)
- RSKR (ribosomal protein S6 kinase related)
- HIGD1B (HIG1 hypoxia inducible domain family member 1B)
- PLK5 (polo like kinase 5 (inactive))
- CDCP2 (CUB domain containing protein 2)
- PPP1R42 (protein phosphatase 1 regulatory subunit 42)
- PIK3R6 (phosphoinositide-3-kinase regulatory subunit 6)
- C10orf67 (chromosome 10 open reading frame 67)
- IER5L (immediate early response 5 like)
- SNAI2 (snail family transcriptional repressor 2)
- CSNK2A3 (casein kinase 2 alpha 3)
- SLC6A1 (solute carrier family 6 member 1)
- MYH13 (myosin heavy chain 13)
- FBLN7 (fibulin 7)
- C1QL2 (complement C1q like 2)
- NLRP10 (NLR family pyrin domain containing 10)
- ZNF583 (zinc finger protein 583)
- TMEM179 (transmembrane protein 179)
- AANAT (aralkylamine N-acetyltransferase)
- NPIPA7 (nuclear pore complex interacting protein family member A7)
- CLDN34 (claudin 34)
- CERS3 (ceramide synthase 3)
- ERICH5 (glutamate rich 5)
- ADAM11 (ADAM metallopeptidase domain 11)
- NRM (nurim)
- LAIR1 (leukocyte associated immunoglobulin like receptor 1)
- GCNT3 (glucosaminyl (N-acetyl) transferase 3, mucin type)
- FBXL22 (F-box and leucine rich repeat protein 22)
- RAD9B (RAD9 checkpoint clamp component B)
- FNDC1 (fibronectin type III domain containing 1)
- CNTD1 (cyclin N-terminal domain containing 1)
- HNRNPH3 (heterogeneous nuclear ribonucleoprotein H3)
- INTS13 (integrator complex subunit 13)
- KIF18A (kinesin family member 18A)
- SUSD5 (sushi domain containing 5)
- HS6ST1 (heparan sulfate 6-O-sulfotransferase 1)
- PHF21B (PHD finger protein 21B)
- AFF3 (ALF transcription elongation factor 3)
- NPL (N-acetylneuraminate pyruvate lyase)
- TECPR1 (tectonin beta-propeller repeat containing 1)
- OGDH (oxoglutarate dehydrogenase)
- ADAMTS15 (ADAM metallopeptidase with thrombospondin type 1 motif 15)
- GDPGP1 (GDP-D-glucose phosphorylase 1)
- OTUD6B (OTU deubiquitinase 6B)
- CEP192 (centrosomal protein 192)
- CHMP1A (charged multivesicular body protein 1A)
- SNORC (secondary ossification center associated regulator of chondrocyte maturation)
- HSD17B11 (hydroxysteroid 17-beta dehydrogenase 11)
- LYRM1 (LYR motif containing 1)
- SGCB (sarcoglycan beta)
- CREB1 (cAMP responsive element binding protein 1)
- ISG20 (interferon stimulated exonuclease gene 20)
- NTAQ1 (N-terminal glutamine amidase 1)
- PHTF2 (putative homeodomain transcription factor 2)
- WDR3 (WD repeat domain 3)
- WDR13 (WD repeat domain 13)
- TOR1A (torsin family 1 member A)
- ZSWIM9 (zinc finger SWIM-type containing 9)
- EFCAB8 (EF-hand calcium binding domain 8)
- LNP1 (leukemia NUP98 fusion partner 1)
- CXCL14 (C-X-C motif chemokine ligand 14)
- ACOX2 (acyl-CoA oxidase 2)
- SPTLC3 (serine palmitoyltransferase long chain base subunit 3)
- PPP1R3D (protein phosphatase 1 regulatory subunit 3D)
- TMC5 (transmembrane channel like 5)
- C4orf46 (chromosome 4 open reading frame 46)
- ISYNA1 (inositol-3-phosphate synthase 1)
- HLA-F (major histocompatibility complex, class I, F)
- KCTD13 (potassium channel tetramerization domain containing 13)
- TOP2B (DNA topoisomerase II beta)
- FCGBP (Fc gamma binding protein)
- MTMR8 (myotubularin related protein 8)
- ALPK1 (alpha kinase 1)
- ECT2L (epithelial cell transforming 2 like)
- SERPINF2 (serpin family F member 2)
- CLUH (CLUH binding protein of NUMT mRNA)
- SPINT1 (serine peptidase inhibitor, Kunitz type 1)
- C4orf33 (chromosome 4 open reading frame 33)
- MGST2 (microsomal glutathione S-transferase 2)
- WASHC2C (WASH complex subunit 2C)
- GRIP1 (glutamate receptor interacting protein 1)
- MRM3 (mitochondrial rRNA methyltransferase 3)
- MOV10 (Mov10 RNA helicase)
- SPPL2B (signal peptide peptidase like 2B)
- FOXO4 (forkhead box O4)
- DDX5 (DEAD-box helicase 5)
- NT5DC2 (5'-nucleotidase domain containing 2)

Set: PCDHB16
protocadherin beta 16. This gene is a member of the protocadherin beta gene cluster, one of three related gene clusters tandemly linked on chromosome five. The gene clusters demonstrate an unusual genomic organization similar to that of B-cell and T-cell receptor gene clusters. The beta cluster contains 16 genes and 3 pseudogenes, each encoding 6 extracellular cadherin domains and a cytoplasmic tail that deviates from others in the cadherin superfamily. The extracellular domains interact in a homophilic manner to specify differential cell-cell connections. Unlike the alpha and gamma clusters, the transcripts from these genes are made up of only one large exon, not sharing common 3' exons as expected. These neural cadherin-like cell adhesion proteins are integral plasma membrane proteins. Their specific functions are unknown but they most likely play a critical role in the establishment and function of specific cell-cell neural connections. [provided by RefSeq, Jul 2008] (NCBI Entrez Gene Database, 57717)
